Organism: Homo sapiens
Source: Harmonizome dataset Tahoe Therapeutics Tahoe 100M Perturbation Atlas
Set type: drug perturbation
Association: gene-drug perturbation associations by differential expression of gene following drug perturbation
Measurement: gene expression by RNA-seq

Increased expression (100):
- HSP90AB1 (heat shock protein 90 alpha family class B member 1)
- HSP90AA1 (heat shock protein 90 alpha family class A member 1)
- DCBLD2 (discoidin, CUB and LCCL domain containing 2)
- PPP1R15A (protein phosphatase 1 regulatory subunit 15A)
- ARHGAP26 (Rho GTPase activating protein 26)
- MGAT5 (alpha-1,6-mannosylglycoprotein 6-beta-N-acetylglucosaminyltransferase)
- APLP2 (amyloid beta precursor like protein 2)
- GLS2 (glutaminase 2)
- NPM1 (nucleophosmin 1)
- PABPC1 (poly(A) binding protein cytoplasmic 1)
- TRIM2 (tripartite motif containing 2)
- MBNL1 (muscleblind like splicing regulator 1)
- HIVEP2 (HIVEP zinc finger 2)
- VMP1 (vacuole membrane protein 1)
- SON (SON DNA and RNA binding protein)
- RPS12 (ribosomal protein S12)
- YAP1 (Yes1 associated transcriptional regulator)
- BRD2 (bromodomain containing 2)
- HSPA8 (heat shock protein family A (Hsp70) member 8)
- DNAJC5 (DnaJ heat shock protein family (Hsp40) member C5)
- KMT2C (lysine methyltransferase 2C)
- ARIH1 (ariadne RBR E3 ubiquitin protein ligase 1)
- RPL3 (ribosomal protein L3)
- VPS13B (vacuolar protein sorting 13 homolog B)
- TSC22D2 (TSC22 domain family member 2)
- PCLO (piccolo presynaptic cytomatrix protein)
- ZSWIM6 (zinc finger SWIM-type containing 6)
- NEDD4L (NEDD4 like E3 ubiquitin protein ligase)
- NBAS (NBAS subunit of NRZ tethering complex)
- HNRNPA1 (heterogeneous nuclear ribonucleoprotein A1)
- OSBPL8 (oxysterol binding protein like 8)
- CEMIP2 (cell migration inducing hyaluronidase 2)
- DIAPH1 (diaphanous related formin 1)
- PTK2 (protein tyrosine kinase 2)
- TBC1D8 (TBC1 domain family member 8)
- CEMIP (cell migration inducing hyaluronidase 1)
- EIF4G1 (eukaryotic translation initiation factor 4 gamma 1)
- MTHFD2 (methylenetetrahydrofolate dehydrogenase (NADP+ dependent) 2, methenyltetrahydrofolate cyclohydrolase)
- YBX1 (Y-box binding protein 1)
- TPM3 (tropomyosin 3)
- SFPQ (splicing factor proline and glutamine rich)
- GPHN (gephyrin)
- PCBP2 (poly(rC) binding protein 2)
- NSUN6 (NOP2/Sun RNA methyltransferase 6)
- INTS6 (integrator complex subunit 6)
- ADAM19 (ADAM metallopeptidase domain 19)
- MYO5B (myosin VB)
- TIPARP (TCDD inducible poly(ADP-ribose) polymerase)
- EEF2 (eukaryotic translation elongation factor 2)
- MKLN1 (muskelin 1)
- MAN1A1 (mannosidase alpha class 1A member 1)
- HMGN2 (high mobility group nucleosomal binding domain 2)
- PNN (pinin, desmosome associated protein)
- TEAD1 (TEA domain transcription factor 1)
- CENPF (centromere protein F)
- UBR3 (ubiquitin protein ligase E3 component n-recognin 3)
- LOC102724023 (glutamine amidotransferase class 1 domain containing 3B)
- USP24 (ubiquitin specific peptidase 24)
- KDM6A (lysine demethylase 6A)
- CRY1 (cryptochrome circadian regulator 1)
- AKAP13 (A-kinase anchoring protein 13)
- WNK1 (WNK lysine deficient protein kinase 1)
- RPL21 (ribosomal protein L21)
- EEF1A1 (eukaryotic translation elongation factor 1 alpha 1)
- LIMA1 (LIM domain and actin binding 1)
- KHDRBS3 (KH RNA binding domain containing, signal transduction associated 3)
- PAPOLA (poly(A) polymerase alpha)
- DYRK1A (dual specificity tyrosine phosphorylation regulated kinase 1A)
- MAGI3 (membrane associated guanylate kinase, WW and PDZ domain containing 3)
- ATL2 (atlastin GTPase 2)
- SRRM2 (serine/arginine repetitive matrix 2)
- ASAP1 (ArfGAP with SH3 domain, ankyrin repeat and PH domain 1)
- SOX9 (SRY-box transcription factor 9)
- HYCC1 (hyccin PI4KA lipid kinase complex subunit 1)
- EPB41L5 (erythrocyte membrane protein band 4.1 like 5)
- DPY19L1 (dpy-19 like C-mannosyltransferase 1)
- MEF2A (myocyte enhancer factor 2A)
- CKAP5 (cytoskeleton associated protein 5)
- RICTOR (RPTOR independent companion of MTOR complex 2)
- NCKAP1 (NCK associated protein 1)
- OLA1 (Obg like ATPase 1)
- SIK3 (SIK family kinase 3)
- HUWE1 (HECT, UBA and WWE domain containing E3 ubiquitin protein ligase 1)
- ASPH (aspartate beta-hydroxylase)
- PUM2 (pumilio RNA binding family member 2)
- NFE2L2 (NFE2 like bZIP transcription factor 2)
- ECT2 (epithelial cell transforming 2)
- LRRC58 (leucine rich repeat containing 58)
- EXT1 (exostosin glycosyltransferase 1)
- ANKRD17 (ankyrin repeat domain 17)
- HNRNPC (heterogeneous nuclear ribonucleoprotein C)
- FOSB (FosB proto-oncogene, AP-1 transcription factor subunit)
- IGF2BP2 (insulin like growth factor 2 mRNA binding protein 2)
- RYBP (RING1 and YY1 binding protein)
- PSME4 (proteasome activator subunit 4)
- RPS17 (ribosomal protein S17)
- KPNA4 (karyopherin subunit alpha 4)
- CUL3 (cullin 3)
- MCU (mitochondrial calcium uniporter)
- USP9X (ubiquitin specific peptidase 9 X-linked)

Decreased expression (100):
- PTMA (prothymosin alpha)
- ZMYND8 (zinc finger MYND-type containing 8)
- HSPA5 (heat shock protein family A (Hsp70) member 5)
- GPRC5A (G protein-coupled receptor class C group 5 member A)
- TPT1 (tumor protein, translationally-controlled 1)
- TMSB10 (thymosin beta 10)
- RPL35A (ribosomal protein L35a)
- MAML2 (mastermind like transcriptional coactivator 2)
- AHNAK (AHNAK nucleoprotein)
- AGAP1 (ArfGAP with GTPase domain, ankyrin repeat and PH domain 1)
- IER3 (immediate early response 3)
- PTPRN2 (protein tyrosine phosphatase receptor type N2)
- KDM3A (lysine demethylase 3A)
- GNAS (GNAS complex locus)
- ACTN4 (actinin alpha 4)
- KRT18 (keratin 18)
- FTH1 (ferritin heavy chain 1)
- BCL2L1 (BCL2 like 1)
- EPB41L1 (erythrocyte membrane protein band 4.1 like 1)
- TMEM123 (transmembrane protein 123)
- PARP14 (poly(ADP-ribose) polymerase family member 14)
- ELF3 (E74 like ETS transcription factor 3)
- SERPINE2 (serpin family E member 2)
- CTNND1 (catenin delta 1)
- TPM4 (tropomyosin 4)
- RPLP1 (ribosomal protein lateral stalk subunit P1)
- EZR (ezrin)
- ZNFX1 (zinc finger NFX1-type containing 1)
- KPNB1 (karyopherin subunit beta 1)
- S100A6 (S100 calcium binding protein A6)
- LOC112694756 (uncharaterized LOC112694756)
- GCC2 (GRIP and coiled-coil domain containing 2)
- CUX1 (cut like homeobox 1)
- ARFGEF2 (ARF guanine nucleotide exchange factor 2)
- WSB1 (WD repeat and SOCS box containing 1)
- NFAT5 (nuclear factor of activated T cells 5)
- VCL (vinculin)
- SCD (stearoyl-CoA desaturase)
- CTSD (cathepsin D)
- RPS21 (ribosomal protein S21)
- OGA (O-GlcNAcase)
- PLAUR (plasminogen activator, urokinase receptor)
- SNTB1 (syntrophin beta 1)
- NDRG1 (N-myc downstream regulated 1)
- CD2AP (CD2 associated protein)
- PERP (p53 apoptosis effector related to PMP22)
- HLA-B (major histocompatibility complex, class I, B)
- YWHAZ (tyrosine 3-monooxygenase/tryptophan 5-monooxygenase activation protein zeta)
- ZNF217 (zinc finger protein 217)
- CCND1 (cyclin D1)
- RPL38 (ribosomal protein L38)
- TIMP2 (TIMP metallopeptidase inhibitor 2)
- NUDT4 (nudix hydrolase 4)
- EIF2S2 (eukaryotic translation initiation factor 2 subunit beta)
- EPCAM (epithelial cell adhesion molecule)
- RNF213 (ring finger protein 213)
- ITGB4 (integrin subunit beta 4)
- NCOA3 (nuclear receptor coactivator 3)
- LAMB3 (laminin subunit beta 3)
- DLG1 (discs large MAGUK scaffold protein 1)
- MX2 (MX dynamin like GTPase 2)
- MYOF (myoferlin)
- ARHGAP5 (Rho GTPase activating protein 5)
- CBFA2T2 (CBFA2/RUNX1 partner transcriptional co-repressor 2)
- NKD1 (NKD inhibitor of Wnt signaling pathway 1)
- RPS27A (ribosomal protein S27a)
- H1-0 (H1.0 linker histone)
- RPS6 (ribosomal protein S6)
- CDK13 (cyclin dependent kinase 13)
- SLC38A1 (solute carrier family 38 member 1)
- TAF1D (TATA-box binding protein associated factor, RNA polymerase I subunit D)
- ARF1 (ARF GTPase 1)
- SOX4 (SRY-box transcription factor 4)
- RAD21 (RAD21 cohesin complex component)
- TRIM56 (tripartite motif containing 56)
- NR6A1 (nuclear receptor subfamily 6 group A member 1)
- ACTG1 (actin gamma 1)
- ONECUT3 (one cut homeobox 3)
- KRT19 (keratin 19)
- CTNNA2 (catenin alpha 2)
- SERINC5 (serine incorporator 5)
- PRPF6 (pre-mRNA processing factor 6)
- RBM39 (RNA binding motif protein 39)
- TAX1BP1 (Tax1 binding protein 1)
- RPS24 (ribosomal protein S24)
- EIF1 (eukaryotic translation initiation factor 1)
- CD55 (CD55 molecule (Cromer blood group))
- ARPC2 (actin related protein 2/3 complex subunit 2)
- HELZ2 (helicase with zinc finger 2)
- GNB1 (G protein subunit beta 1)
- RSL1D1 (ribosomal L1 domain containing 1)
- CDC42BPA (CDC42 binding protein kinase alpha)
- PGK1 (phosphoglycerate kinase 1)
- STAU1 (staufen double-stranded RNA binding protein 1)
- GTF2IRD1 (GTF2I repeat domain containing 1)
- CANX (calnexin)
- S100A2 (S100 calcium binding protein A2)
- MYH14 (myosin heavy chain 14)
- EDN1 (endothelin 1)
- MAP4 (microtubule associated protein 4)

Gene list: MK-3903_SW1417
MK-3903 perturbation in SW1417 cell line (Tahoe Therapeutics)
